Vinblastine (sulfate)_SW48
Homo sapiens, Harmonizome dataset Tahoe Therapeutics Tahoe 100M Perturbation Atlas

Vinblastine (sulfate) perturbation in SW48 cell line (Tahoe Therapeutics)

Set type: drug perturbation
Association: gene-drug perturbation associations by differential expression of gene following drug perturbation
Measurement: gene expression by RNA-seq

Increased expression (100):
- HSPA5 (heat shock protein family A (Hsp70) member 5)
- HSP90AB1 (heat shock protein 90 alpha family class B member 1)
- CD36 (CD36 molecule (CD36 blood group))
- AREG (amphiregulin)
- HSP90B1 (heat shock protein 90 beta family member 1)
- GOLGA4 (golgin A4)
- OXR1 (oxidation resistance 1)
- PPFIBP1 (PPFIB scaffold protein 1)
- TOP1 (DNA topoisomerase I)
- P4HA1 (prolyl 4-hydroxylase subunit alpha 1)
- PABPC1 (poly(A) binding protein cytoplasmic 1)
- RNF43 (ring finger protein 43)
- PDIA3 (protein disulfide isomerase family A member 3)
- PPP2R2A (protein phosphatase 2 regulatory subunit Balpha)
- TAF1D (TATA-box binding protein associated factor, RNA polymerase I subunit D)
- MARK3 (microtubule affinity regulating kinase 3)
- CENPF (centromere protein F)
- HSPD1 (heat shock protein family D (Hsp60) member 1)
- USP3 (ubiquitin specific peptidase 3)
- WAC (WW domain containing adaptor with coiled-coil)
- KTN1 (kinectin 1)
- RNF145 (ring finger protein 145)
- GARS1 (glycyl-tRNA synthetase 1)
- GCLC (glutamate-cysteine ligase catalytic subunit)
- CKAP5 (cytoskeleton associated protein 5)
- ANXA1 (annexin A1)
- BRWD1 (bromodomain and WD repeat domain containing 1)
- ERO1A (endoplasmic reticulum oxidoreductase 1 alpha)
- NEK7 (NIMA related kinase 7)
- KDM6A (lysine demethylase 6A)
- PDE4B (phosphodiesterase 4B)
- KMT2E (lysine methyltransferase 2E (inactive))
- RALGPS2 (Ral GEF with PH domain and SH3 binding motif 2)
- IGFBP3 (insulin like growth factor binding protein 3)
- UBA6 (ubiquitin like modifier activating enzyme 6)
- NUP58 (nucleoporin 58)
- HNRNPA1 (heterogeneous nuclear ribonucleoprotein A1)
- SLMAP (sarcolemma associated protein)
- NAMPT (nicotinamide phosphoribosyltransferase)
- MYO5B (myosin VB)
- STRN3 (striatin 3)
- FAT1 (FAT atypical cadherin 1)
- NAV2 (neuron navigator 2)
- RPL3 (ribosomal protein L3)
- EREG (epiregulin)
- TNFRSF10B (TNF receptor superfamily member 10b)
- MACF1 (microtubule actin crosslinking factor 1)
- BIRC6 (baculoviral IAP repeat containing 6)
- OGA (O-GlcNAcase)
- HILPDA (hypoxia inducible lipid droplet associated)
- YTHDC1 (YTH N6-methyladenosine RNA binding protein C1)
- EGLN1 (egl-9 family hypoxia inducible factor 1)
- COG5 (component of oligomeric golgi complex 5)
- XPO1 (exportin 1)
- COPA (coat protein complex I subunit alpha)
- PUM2 (pumilio RNA binding family member 2)
- TXNIP (thioredoxin interacting protein)
- TAX1BP1 (Tax1 binding protein 1)
- TPR (translocated promoter region, nuclear basket protein)
- SPAG9 (sperm associated antigen 9)
- NCKAP1 (NCK associated protein 1)
- SQSTM1 (sequestosome 1)
- GNAT3 (G protein subunit alpha transducin 3)
- DDIT4 (DNA damage inducible transcript 4)
- TXNRD1 (thioredoxin reductase 1)
- EGFR (epidermal growth factor receptor)
- RPS6KA3 (ribosomal protein S6 kinase A3)
- KDM2A (lysine demethylase 2A)
- WDR43 (WD repeat domain 43)
- SRP54 (signal recognition particle 54)
- NKTR (natural killer cell triggering receptor)
- NBAS (NBAS subunit of NRZ tethering complex)
- NFXL1 (nuclear transcription factor, X-box binding like 1)
- SEC24D (SEC24 homolog D, COPII component)
- TBL1XR1 (TBL1X/Y related 1)
- ESRP1 (epithelial splicing regulatory protein 1)
- ARHGAP42 (Rho GTPase activating protein 42)
- MDM2 (MDM2 proto-oncogene)
- CENPE (centromere protein E)
- TAOK1 (TAO kinase 1)
- IPO7 (importin 7)
- PTBP2 (polypyrimidine tract binding protein 2)
- ZFR (zinc finger RNA binding protein)
- MXI1 (MAX interactor 1, dimerization protein)
- ZMYM2 (zinc finger MYM-type containing 2)
- SMARCA5 (SNF2 related chromatin remodeling ATPase 5)
- PTPN12 (protein tyrosine phosphatase non-receptor type 12)
- FAR1 (fatty acyl-CoA reductase 1)
- ZNF292 (zinc finger protein 292)
- MGAT5 (alpha-1,6-mannosylglycoprotein 6-beta-N-acetylglucosaminyltransferase)
- RBPJ (recombination signal binding protein for immunoglobulin kappa J region)
- NEMF (nuclear export mediator factor)
- RREB1 (ras responsive element binding protein 1)
- G2E3 (G2/M-phase specific E3 ubiquitin protein ligase)
- MED13L (mediator complex subunit 13L)
- NCOR1 (nuclear receptor corepressor 1)
- CLTC (clathrin heavy chain)
- BDP1 (BDP1 general transcription factor IIIB subunit)
- TSC22D2 (TSC22 domain family member 2)
- PPP2R5E (protein phosphatase 2 regulatory subunit B'epsilon)

Decreased expression (100):
CD55, ACTG1, TMSB10, VCL, IMMP2L, HMGA2, TPT1, FLOT1, EGR1, FHIT, RPL35A, RAD51B, FRAS1, RPL34, RPS24, IER3, RPL26, LAMB3, RPS19, RPL37A, RCOR1, LAMA4, RPL9, RPS3, PTMA,
RPS6, CD9, RPL12, RPS8, RPLP2, RABGEF1, RPS12, MTAP, RPLP1, MPRIP, ACTN4, GPC5, GPRC5A, RPL31, RPL23, RPS17, RPL36, SEPTIN9, CMIP, RPL17-C18orf32, RPS13, CCND1, SLCO1B3-SLCO1B7, RPS21, HDAC2,
AKAP12, CCSER1, S100A6, RPS5, GAPDH, DOCK5, FERMT1, RPL27, RPS27A, DDX5, NTSR1, RPL5, RACK1, ITGB4, RPS29, RPL32, SLC2A1, SMYD3, RPS25, AKAP13, ITPKC, HSP90AA1, LAMC2, RPL30, RPLP0,
PPP3CA, RPS23, SAMD4A, FTL, EEF1B2, SYNE2, EHBP1, CUX1, S100A11, SMAD3, TPM4, POTEF, ZBTB7C, LRRFIP1, ABR, RPS14, RASAL2, KRT18, RPL28, FHL2, FOXP1, LOC102724023, PMEPA1, RPL19, MAP3K14
